Gene list: Vilanterol_SW 1271
Species: Homo sapiens
Database: Harmonizome dataset Tahoe Therapeutics Tahoe 100M Perturbation Atlas
Description: Vilanterol perturbation in SW 1271 cell line (Tahoe Therapeutics)
Set type: drug perturbation
Association: gene-drug perturbation associations by differential expression of gene following drug perturbation
Measurement: gene expression by RNA-seq

Increased expression (100):
PLOD2 TPT1 FNDC3B AHNAK HMGA2 INTS6 MACF1 N4BP2L2 SQSTM1 DLGAP4 ZSWIM6 TBC1D8 ANGPTL4 PMEPA1 ITGA2 SERPINE2 FMNL2 SH3KBP1 KCNMA1 GBE1 CRIM1 SLC38A2 HIVEP2 BMPR2 DST
GPC5 HSP90AB1 SSH2 ATXN1 AKAP12 SPTAN1 MYOF IGFBP3 CDK13 PTK2 MTHFD1L ANXA1 SYNJ2 JAK1 NPAS2 ABTB2 AHI1 PPFIBP1 NDRG1 LDHA HSP90B1 AEBP2 CANX DTNA FOXO3
ANKRD11 PODXL PALM2AKAP2 NT5E PITPNC1 CAMK4 P4HA1 MAP4K4 ANO6 DNAAF9 STAT3 WSB1 ARRDC3 UACA PRG2 S100A10 TPD52 ELOF1 ATM CAPRIN2 CD55 FAM114A1 EGFR ASXL1 AHNAK2
CLTC SAMD4A MYO9B AGAP1 IGF2 DCBLD2 ACTG1 OGA DENND5B RAI14 KMT5B SATB2 STXBP5 SLC25A37 SKIL SVIL MGAT5 JMJD1C KLF3 PAG1 MICAL2 SMURF2 BOD1L1 ENO1 POFUT4

Decreased expression (100):
- GAPDH (glyceraldehyde-3-phosphate dehydrogenase)
- TOP2A (DNA topoisomerase II alpha)
- TMSB10 (thymosin beta 10)
- PTMA (prothymosin alpha)
- VIM (vimentin)
- DIAPH3 (diaphanous related formin 3)
- PABPC1 (poly(A) binding protein cytoplasmic 1)
- ZNF292 (zinc finger protein 292)
- AKAP9 (A-kinase anchoring protein 9)
- BSG (basigin (Ok blood group))
- LOC112694756 (uncharaterized LOC112694756)
- DNER (delta/notch like EGF repeat containing)
- HJURP (Holliday junction recognition protein)
- SGO2 (shugoshin 2)
- TPX2 (TPX2 microtubule nucleation factor)
- ANKRD28 (ankyrin repeat domain 28)
- DDX46 (DEAD-box helicase 46)
- NCEH1 (neutral cholesterol ester hydrolase 1)
- VMP1 (vacuole membrane protein 1)
- CENPF (centromere protein F)
- PHLDB2 (pleckstrin homology like domain family B member 2)
- KIAA1328 (KIAA1328)
- ECT2 (epithelial cell transforming 2)
- ABL1 (ABL proto-oncogene 1, non-receptor tyrosine kinase)
- CKAP2 (cytoskeleton associated protein 2)
- CALU (calumenin)
- SPAG9 (sperm associated antigen 9)
- THSD4 (thrombospondin type 1 domain containing 4)
- R3HDM1 (R3H domain containing 1)
- TAF1D (TATA-box binding protein associated factor, RNA polymerase I subunit D)
- MKI67 (marker of proliferation Ki-67)
- SREK1 (splicing regulatory glutamic acid and lysine rich protein 1)
- POLR2A (RNA polymerase II subunit A)
- KIAA1958 (KIAA1958)
- MORF4L1 (mortality factor 4 like 1)
- KIF5B (kinesin family member 5B)
- STRN3 (striatin 3)
- GNAS (GNAS complex locus)
- PCBP2 (poly(rC) binding protein 2)
- RAB3GAP1 (RAB3 GTPase activating protein catalytic subunit 1)
- SS18 (SS18 subunit of BAF chromatin remodeling complex)
- LCORL (ligand dependent nuclear receptor corepressor like)
- RSRC2 (arginine and serine rich coiled-coil 2)
- RFC3 (replication factor C subunit 3)
- FTH1 (ferritin heavy chain 1)
- MIS18BP1 (MIS18 binding protein 1)
- TPM4 (tropomyosin 4)
- BRAF (B-Raf proto-oncogene, serine/threonine kinase)
- TXNRD1 (thioredoxin reductase 1)
- CCDC88A (coiled-coil and HOOK domain protein 88A)
- KIF23 (kinesin family member 23)
- RBPJ (recombination signal binding protein for immunoglobulin kappa J region)
- SMC4 (structural maintenance of chromosomes 4)
- OSMR (oncostatin M receptor)
- TAF15 (TATA-box binding protein associated factor 15)
- RPS28 (ribosomal protein S28)
- CKAP2L (cytoskeleton associated protein 2L)
- RPL11 (ribosomal protein L11)
- MAPKAP1 (MAPK associated protein 1)
- RPL15 (ribosomal protein L15)
- PDE4D (phosphodiesterase 4D)
- PKM (pyruvate kinase M1/2)
- VPS13B (vacuolar protein sorting 13 homolog B)
- ETV6 (ETS variant transcription factor 6)
- PJA2 (praja ring finger ubiquitin ligase 2)
- HMGB1 (high mobility group box 1)
- TTK (TTK protein kinase)
- PIAS1 (protein inhibitor of activated STAT 1)
- PRR11 (proline rich 11)
- DEK (DEK proto-oncogene)
- CLASP1 (cytoplasmic linker associated protein 1)
- MCTP1 (multiple C2 and transmembrane domain containing 1)
- RPL27A (ribosomal protein L27a)
- PAPOLA (poly(A) polymerase alpha)
- CELF1 (CUGBP Elav-like family member 1)
- ANLN (anillin, actin binding protein)
- G3BP1 (G3BP stress granule assembly factor 1)
- TRA2A (transformer 2 alpha homolog)
- NUFIP2 (nuclear FMR1 interacting protein 2)
- BUB1 (BUB1 mitotic checkpoint serine/threonine kinase)
- TMPO (thymopoietin)
- RPLP1 (ribosomal protein lateral stalk subunit P1)
- RPL32 (ribosomal protein L32)
- GPR107 (G protein-coupled receptor 107)
- RB1CC1 (RB1 inducible coiled-coil 1)
- WDFY2 (WD repeat and FYVE domain containing 2)
- CDKAL1 (CDKAL1 threonylcarbamoyladenosine tRNA methylthiotransferase)
- GLG1 (golgi glycoprotein 1)
- SMAD2 (SMAD family member 2)
- ARL6IP1 (ARL6 interacting reticulophagy regulator 1)
- NBEAL1 (neurobeachin like 1)
- RPL19 (ribosomal protein L19)
- CDK5RAP2 (CDK5 regulatory subunit associated protein 2)
- KCNH8 (potassium voltage-gated channel subfamily H member 8)
- RSF1 (remodeling and spacing factor 1)
- RPL12 (ribosomal protein L12)
- BAZ2A (bromodomain adjacent to zinc finger domain 2A)
- GRB2 (growth factor receptor bound protein 2)
- TOP1 (DNA topoisomerase I)
- RPL30 (ribosomal protein L30)
